# SLC2A12

Organism: Homo sapiens
Source: CM4AI KOLF21J CRISPRi Gene Perturbation Atlas, Harmonizome

Up-regulated genes (27):
- ABI3 (ABI family member 3)
- APBB3 (amyloid beta precursor protein binding family B member 3)
- ARMC12 (armadillo repeat containing 12)
- CHCT1 (CHD1 helical C-terminal domain containing 1)
- F11 (coagulation factor XI)
- FAM161B (FAM161 centrosomal protein B)
- FAM86B2 (family with sequence similarity 86 member B2)
- GPR149 (G protein-coupled receptor 149)
- GYPE (glycophorin E (MNS blood group))
- IL18 (interleukin 18)
- KEAP1 (kelch like ECH associated protein 1)
- MESP1 (mesoderm posterior bHLH transcription factor 1)
- MUC19 (mucin 19, oligomeric (gene/pseudogene))
- NCOA2 (nuclear receptor coactivator 2)
- NPSR1 (neuropeptide S receptor 1)
- OPN1SW (opsin 1, short wave sensitive)
- PTPRB (protein tyrosine phosphatase receptor type B)
- RASL11A (RAS like family 11 member A)
- RBM44 (RNA binding motif protein 44)
- ROBO2 (roundabout guidance receptor 2)
- SIGLEC16 (sialic acid binding Ig like lectin 16 (gene/pseudogene))
- SLC17A8 (solute carrier family 17 member 8)
- SYTL5 (synaptotagmin like 5)
- VTCN1 (V-set domain containing T cell activation inhibitor 1)
- WIPI2 (WD repeat domain, phosphoinositide interacting 2)
- ZFP36 (ZFP36 zinc finger CCCH-type)
- ZGLP1 (zinc finger GATA like protein 1)
